Gene set: BRD-A09062839_Amyleine hydrochloride_HA1E_6.0_h_10.0_um
Species: Homo sapiens
Database: Harmonizome dataset LINCS L1000 CMAP Signatures of Differentially Expressed Genes for Small Molecules
Set type: small molecule perturbation
Association: gene-small molecule associations by differential expression of gene following small molecule perturbation
Measurement: gene expression by L1000 assay

Increased expression (70):
ENPEP, A2M, PRSS21, CP, PROS1, MUC1, AQP1, SERPINI1, CHI3L1, OLFM1, EGR3, MAP7, ITM2A, TDO2, CPS1, ENPP1, TLR4, MAGEA6, PLAAT4, PHACTR2, MAGEA3, PLAGL1, RSF1, SRGN, DLK1,
GAL, DUSP2, DDX3Y, CLU, FPR1, COL4A5, CGA, CHST1, IDO1, UCP2, TACSTD2, OLR1, HBB, 1060P11.3, VTCN1, CX3CR1, COL3A1, DKFZP586I1420, SERPINA1, CPD, EPCAM, STAR, CST7, TFF3, C3,
GBP1, NID2, SCGB1D2, SCNN1A, ESR1, NPR3, KRT17, CLIC2, S100A8, S100A9, SYK, CD24, SLPI, TXNIP, PDE1A, TFF1, CHST2, CFB, LIPG, CDH1

Decreased expression (53):
- ABHD2 (abhydrolase domain containing 2, acylglycerol lipase)
- ACSL3 (acyl-CoA synthetase long chain family member 3)
- ADH5 (alcohol dehydrogenase 5 (class III), chi polypeptide)
- ADI1 (acireductone dioxygenase 1)
- ANAPC13 (anaphase promoting complex subunit 13)
- AOPEP (aminopeptidase O (putative))
- CAPRIN2 (caprin family member 2)
- CARMIL1 (capping protein regulator and myosin 1 linker 1)
- CAV1 (caveolin 1)
- CBR3 (carbonyl reductase 3)
- CLTB (clathrin light chain B)
- DKK3 (dickkopf Wnt signaling pathway inhibitor 3)
- DLC1 (DLC1 Rho GTPase activating protein)
- DNM1L (dynamin 1L)
- DUSP22 (dual specificity phosphatase 22)
- EIF5 (eukaryotic translation initiation factor 5)
- FBXO21 (F-box protein 21)
- FHL1 (four and a half LIM domains 1)
- G3BP1 (G3BP stress granule assembly factor 1)
- GADD45B (growth arrest and DNA damage inducible beta)
- HEBP2 (heme binding protein 2)
- HOMER2 (homer scaffold protein 2)
- HOXA10 (homeobox A10)
- HOXA5 (homeobox A5)
- HOXD1 (homeobox D1)
- IFIT1 (interferon induced protein with tetratricopeptide repeats 1)
- IGFBP6 (insulin like growth factor binding protein 6)
- ISG15 (ISG15 ubiquitin like modifier)
- ITGA6 (integrin subunit alpha 6)
- ITM2C (integral membrane protein 2C)
- LRP4 (LDL receptor related protein 4)
- MMD (monocyte to macrophage differentiation associated)
- NR2F6 (nuclear receptor subfamily 2 group F member 6)
- PAWR (pro-apoptotic WT1 regulator)
- PLK2 (polo like kinase 2)
- PPP3CA (protein phosphatase 3 catalytic subunit alpha)
- PRPF4 (pre-mRNA splicing tri-snRNP complex factor PRPF4)
- RBM34 (RNA binding motif protein 34)
- RFX5 (regulatory factor X5)
- S100A10 (S100 calcium binding protein A10)
- SINHCAF (SIN3-HDAC complex associated factor)
- SMAD3 (SMAD family member 3)
- SPARC (secreted protein acidic and cysteine rich)
- SPOP (speckle type BTB/POZ protein)
- SRPX (sushi repeat containing protein X-linked)
- TAGLN2 (transgelin 2)
- TM4SF1 (transmembrane 4 L six family member 1)
- TMSB15A (thymosin beta 15A)
- TNIP1 (TNFAIP3 interacting protein 1)
- TSPAN4 (tetraspanin 4)
- UFM1 (ubiquitin fold modifier 1)
- VAT1 (vesicle amine transport 1)
- XIST (X inactive specific transcript)
